Organism: Homo sapiens
Source: Enrichr library L1000 Kinase and GPCR Perturbations
Set type: genes differentially expressed after knockdown, knockout, mutation or overexpression of the named gene
Resource: https://clue.io/

Up-regulated or higher (300):
ACAP2, ACE, ACOX1, ADAM7, ADGRB3, AGFG2, AGGF1, AKAP6, ALDOC, AMELX, ANKS1B, APEX2, ARID3A, ASIC3, ASTE1, ATG3, ATG4B, ATXN7L1, AVPR1B, BAZ2B, BBS9, BSDC1, BTRC, C14ORF56, C2CD2L,
C5, CA5BP1, CACNA2D1, CADM4, CADPS, CAPN10, CBX4, CBX8, CCDC70, CCDC85C, CCN2, CCNB1, CDADC1, CDH15, CDH20, CDK5R1, CENPT, CEP162, CEP164, CFAP44, CHMP1A, CLK3, CMKLR2, CNNM2, CNNM4,
CNOT3, CNOT4, COQ8A, COQ8B, CPA2, CPSF7, CRADD, CRYAA, CRYBB2P1, CRYGA, CSDC2, CSGALNACT2, CSNK1D, CSTA, CUL3, CXXC1, DBT, DCAKD, DDX28, DGCR8, DLGAP1, DNAH9, DRC4, DTNA, DYRK1B,
E2F4, EDC4, EEA1, EFR3B, ELK4, ELL, ELSPBP1, ENTPD7, EPCIP, F10, FAM106A, FAM120C, FAM204A, FARP2, FAS, FFAR3, FGF18, FGFR2, FKBP4, FKBP8, FOXO4, GALNS, GALR2, GCK, GCKR,
GFM1, GIPC2, GLE1, GLP2R, GMEB2, GNG13, GOLGA6A, GPR45, GPR50, GPR75, GPX5, GRIK2, GRTP1, GUCY2F, H2AX, H4C7, HINFP, HIPK3, HNF1A, HNF4A, HS2ST1, IGH, IKBKB, ING2, ING4,
INHA, IST1, JUND, KAT2A, KATNBL1, KAZN, KCND2, KCNH1, KCNJ10, KDM4A, KHDC4, KIAA0087, KLHL22, KRT19P2, KXD1, LCAT, LGALS13, LHX1, LINS1, LOC100508797, LOC155060, LOC284244, LOC441204, LOC647070, LPAL2,
LSR, LUZP2, LYRM9, LYZL6, MAGEA8, MAPK14, MAST1, MAU2, MBD1, MC1R, MC3R, MCCC1, MCF2, MED20, MED9, MORC2, MRM1, MTERF4, MTF1, MVB12B, MYBBP1A, MYEF2, MYT1, NBR2, NCOR2,
NDUFAF5, NEU2, NEUROD4, NLGN3, NPFF, NR0B2, NR5A1, NRF1, NYX, OR7A10, OR7C1, OR7E24, OSBPL7, OVOL1, P2RX2, PATJ, PCDHGA11, PDE7B, PFN1, PGAP2, PGP, PI4KB, PIK3C3, PKD2L2, PKDREJ,
PLA2G2E, PLAGL2, PLCH2, PLXND1, POLR2A, PPARA, PPFIA2, PPIL2, PPP1R10, PRKCH, PRO2012, PRR14, PRR34, PRRC2B, PSG11, RAB7A, RANBP10, RAP1GAP, RARS2, RASGRF1, REM1, REN, RFX1, RFXAP, RGN,
RGS12, RIOK3, RND3, RNF32, RNF40, ROM1, RPL23AP53, RPS28, RRN3P1, SCRN3, SEC14L4, SEMA7A, SENP5, SERGEF, SLC24A1, SLC29A3, SLC2A11, SLC30A4, SLC5A12, SLC6A2, SLC6A20, SLC9A2, SMIM2, SNRNP200, SPACA1,
STK25, SYF2, SYK, TAFAZZIN, TAGLN, TBC1D29P, TEX41, TFE3, THRA, TIAL1, TMEM59L, TNIP2, TNNT2, TREM1, TRGV5, TSC2, UPK3A, USP29, USP49, VPS13B, VPS53, WDR33, WSCD2, XYLB, YJU2B,
ZBTB14, ZBTB40, ZBTB6, ZC2HC1C, ZER1, ZFYVE9, ZIC4, ZNF10, ZNF205-AS1, ZNF222, ZNF227, ZNF274, ZNF324, ZNF419, ZNF444, ZNF446, ZNF460, ZNF471, ZNF518A, ZNF576, ZNF613, ZNF692, ZNF75D, ZNF764, ZZEF1

Down-regulated or lower (300):
ACHE, ADAM19, ALDOAP2, ALKBH4, ALOX12B, AMN, ANAPC1, ANAPC13, ANKHD1, ARMC9, ARR3, ASMT, ATP2B3, ATP2C1, AUNIP, AURKA, B4GALT7, BAG5, BAP1, BLVRA, BORCS8, BRIX1, BTBD7, BUB1, C12orf43,
C13ORF41, C14orf93, C5orf22, CACNA1I, CARD10, CASP8, CCDC57, CCDC85B, CCN1, CDC23, CDC25A, CDC25C, CDX4, CENPO, CEP43, CHAF1A, CNGB3, COPS6, CPLX2, CRYGC, CTNND1, CYP2A7P1, CYRIB, DHX57, DLEU2,
DNAJB12, DNAJC16, DPF1, DSCC1, DSN1, DTNB, EBF2, EIF2B4, EMC3, ENTPD2, ERCC6L, ESPN, EXOG, EXOSC2, EXT1, EYA3, F11, FAM149B1, FBXL18, FBXO5, FCN2, FGF16, FGF23, FGF6, FNDC8,
FOXE3, FXN, GABARAPL3, GABRR2, GCGR, GDF2, GFER, GFRA3, GIPR, GLI1, GLMN, GLP1R, GNB1L, GNL3LP1, GPR107, GPR32, GRK1, GRM7, GSN-AS1, GTF2A2, GUCA1B, GUCY1A2, H2BC15, HABP4, HACL2,
HBS1L, HCRTR1, HDAC6, HERC2, HFE, HIVEP1, HJURP, HOXA11, HR, HRH3, HTR1D, HTR7, IBA57, IRS4, ITSN1, JPH3, KCNQ3, KIF18A, KLHL18, KLK15, KREMEN2, KRT37, KRTAP5-9, KSR1, LARGE1,
LBX1, LGI2, LIG3, LIMK1, LIPE, LLGL1, LMF1, LOC79999, LOXL2, LRP8, LRRC40, LRRN2, LTN1, LZTS1, MAFK, MATN4, MELTF, METTL3, METTL5, MLL4, MMP25, MRE11, MRTO4, MTOR, MYBPC3,
MYL10, NAGLU, NCAPG, NCBP1, NCLN, NDUFS3, NECTIN1, NENF, NF2, NFU1, NGDN, NKX6-1, NME6, NOS2, NPAS1, NPPA, NRXN3, NTN3, NUP155, NUP88, NUP93, OGFRL1, ONECUT1, OPRL1, OR2H1,
OR2H2, P2RX3, P3H3, P4HA2, PAIP1, PANK3, PATZ1, PCM1, PCSK7, PCYT1B, PDIA6, PDLIM7, PDPR, PGRMC1, PIGL, PLCB2, PLK4, POLR3G, PPP2R5A, PRDM16, PREX2, PRKCG, PRSS23, PSG1, PSIP1,
PSMB1, PSMB5, PSMC3, PSMD6, PYGL, QRICH1, QSER1, RAB3D, RAD51, RAD54L, RBMS2, RDH8, REEP5, RFC5, RFX2, RFX3, RIF1, RINT1, RNF31, RPL21, RPL9, RPS14, RPS15, RPS24, RPS29,
RPS6, RSU1, SCN5A, SDHB, SDK2, SEMA4F, SETD2, SETD4, SIRT5, SLC12A4, SLC19A4P, SLC22A17, SLC4A7, SLC66A1, SLC9A5, SLIT3, SMC4, SMURF1, SNRK, SNRNP27, SNTB2, SPDEF, SPTLC2, SRC, SSTR1,
ST8SIA2, STEAP1, SUMO2, SUMO4, SUPT16H, SUPT20H, SUZ12, SUZ12P1, SYNGR3, SYT5, TAAR5, TACR1, TAF2, TAS2R7, TBL2, TBL3, TBX6, TCF3, TEP1, TEX264, TFCP2, THOC5, THTPA, TLX1, TM9SF1,
TMEM115, TNR, TOP3A, TP53TG5, TPSD1, TRAV8-3, TRIP11, TSPAN9, TTK, TUSC2, UBA3, UCP3, USP33, USP9X, VAPB, WDR62, WIF1, WNT10B, WNT6, XPO4, YTHDC2, ZKSCAN3, ZKSCAN5, ZNF197, ZNF507

Set: ROS1 knockdown 96h HA1E
